CPC006 HCT116 6H-mk-0591-80.0
Homo sapiens, Enrichr library LINCS L1000 Chem Pert

Set type: genes differentially expressed after treatment with a drug or compound
Resource: https://clue.io/

Up-regulated or higher (72):
ABCA5 ACAA2 ACKR4 ADAMTS8 ADH5 ADRA1A ALG8 ANK3 APEH APMAP ARHGEF18 ATAD2 ATOSB ATXN10 B9D2 C11ORF48 C2CD5 CACTIN CAPN10 CCDC22 CCKAR CCL25 CDC14B CDHR1 CLN3
CLTA CMAS CRBN CRTAP CYB561 CYP2W1 CYTH1 DCAF10 DDX31 DNAJC4 DPYSL4 EDA ENPP1 ERBIN ERG ERLIN1 FAM149B1 FBXL12 GFAP GJB3 HEBP1 HLF HLTF HTR5A HUNK
IGFBP1 IL16 IL17RC IL27RA INF2 KIF5C MNAT1 NR0B1 NR0B2 PPWD1 PSMG1 RBM34 RGS9 SHTN1 SLC5A6 SMC3 SNCA TRIM13 UBQLN2 ZSWIM1 ZWILCH ZWINT

Down-regulated or lower (68):
ACOX3, ADAMTS2, ADGRB3, AKR1C3, ALDOA, AMPH, ANXA11, APLNR, ARL3, ATN1, BABAM2, BHMT2, BIN3-IT1, BLCAP, CASKIN2, CASP6, CCND3, CD8B, CDC45, COG7, CREBBP, CREBZF, CRELD1, CS, CYP2A7,
DAXX, DBP, DBR1, DCAF7, DHRS9, DUSP3, EED, EPHB1, EXOC3, FAM13A, FAT1, GABRR2, GNA11, GNAS, HADHA, HCG4B, HLA-DMA, HNRNPH2, HSPA13, IFT122, INPP1, ITCH, KCNK7, KLHL21, LDAH,
LHCGR, LINC00588, LINC01565, MAPKAPK2, NCOA3, PHGDH, PKLR, PLEKHH3, PRLH, PTPRF, RECK, RFX5, RNH1, SOX11, STAT5B, TDRD3, TMCO1, TP53BP1
